Set: LIVF001-021
Species: Homo sapiens
Database: Harmonizome dataset LINCS L1000 CMAP Chemical Perturbation Consensus Signatures
Set type: small molecule perturbation
Association: gene-small molecule associations by differential expression of gene following small molecule perturbation
Measurement: gene expression by L1000 assay

Increased expression (251):
PPP1R13B, APBB2, CFLAR, TIAM1, BACE2, GNAI1, AXIN1, PLA2G4A, HOMER2, DHRS2, COQ8A, PREB, PLXNA2, EVL, TRIM24, TEAD1, RASSF9, ST3GAL5, FOLR1, IVL, DMTF1, WT1-AS, CRABP2, APOH, LOC202181,
CAST, HIP1, RPS16, XIC, RAPGEF3, CDR1, BST2, METTL25B, PKP1, MDFIC, LEF1, MEIS1, KLK5, PARP6, KLK7, CA7, CAMK2B, PRKCQ, PLEKHJ1, PCP4, ATP5ME, ZNF623, TPD52L1, SMG1, ADAMTS12,
KNTC1, TSPAN2, MOBP, JADE3, FGFBP1, GDPD3, MARK3, ROGDI, FMR1, TECTA, SSBP2, HS3ST3A1, PLCXD1, CLCA4, CLSTN2, PRRG1, FGG, ENOPH1, PEX11A, ZMYM3, USP2, TCP11L1, NXPH4, ATP5MJ, PHEX,
MAOA, KCNK5, KCNAB1, BMP8A, PHTF2, ITGA7, PLAC1, E2F2, PGCKA1, PAQR5, RASA1, DCSTAMP, COXFA4L2, MC4R, ALDH3A2, MMP15, LGALSL, ELF2, POU6F2, RYR2, TNFRSF4, RNF128, BCL2L11, RNMT, TACR1,
CHRNA9, APOE, ADAMTS3, GIPR, UTP3, SCG5, NR5A2, MEG3, TTC23, CINP, CSNK1G1, CLDN14, ECI1, OBSL1, KRIT1, TCAF1, RCAN3, LY6G6C, IL18, PLOD2, SCGB1D2, DOCK10, MAPKBP1, OR2F1, PPL,
SCAPER, USP46, TANC2, STARD5, SEC14L5, CNNM4, DGCR11, TNNT1, ANKRD36, TANK, DENND5B, TRPV1, TAB2, PITX2, KLHDC8A, LGR4, OPN3, PTPN2, C17orf75, NPY5R, SOCS2, KLK13, TECR, SNAI2, ATP5F1A,
MTHFD2L, RNF34, GPR37L1, RPRD1A, ADI1, EFNA1, KRT10, FAM169A, RUFY3, GREB1, ECEL1, RPS6KA3, GOLGA8H, ETFDH, CPLANE1, PLXDC1, NPY2R, HSD17B1, SLCO3A1, DHPS, CATSPERG, FRMPD4, RGS14, ENDOU, PMCH,
MTM1, MON2, CRACDL, PLPP1, ORC1, CDK16, MACROH2A1, CSNK1G3, RASAL1, RALGAPA1, TUBGCP5, ABAT, MRNIP, MAMLD1, XPO1, ID4, C4BPB, CDSN, LRAT, GABRB2, HOXD1, ATXN7L1, FAM168A, ZFPM2, PPIEL,
NOTCH3, ADRA1D, MTMR12, ZNF248, ENTREP2, KLHL23, DNASE1L2, ATF2, NDRG1, IL16, NPR3, S100B, PRY, TTBK2, UNC5C, GATA4, MOG, PCDH9, MMP13, CACNA2D3, SNRPN, H2AZ1, SLC1A3, DONSON, SPOCK3,
NSUN5P1, DSP, MAG, PKNOX1, MTX2, EPHX1, PKP4, DKK4, TSFM, MED14, TRMT9B, MAP2K4, SDHA, OLAH, CNKSR1, SEPTIN4, FAF2, FAM162A, LINS1, CMKLR2, KRT6B, GUCA2B, TARDBP, COL4A6, NUDT6,
HERC4

Decreased expression (245):
TLE1, FCGR3B, LPAR2, MEF2C, GFPT1, NFE2L2, ATP2C1, ABL1, BBOF1, CYBB, PLIN2, ASXL2, ADORA3, CMTM6, TCTN1, RAPSN, SLC5A7, RAI14, C5AR1, DNAJB6, ADRB2, PDIA5, TGS1, CREB1, OPRK1,
ADGRE5, SIGLEC15, RPIA, CSH1, PRUNE2, TMC5, CCDC86, DRAM1, GPR50, DENND3, DOCK2, TGM2, ANXA4, TSPAN14, HHAT, BRD3, PFKFB2, CR1, MPP1, GH2, CTF1, TLR4, AMPD3, HSPB8, KLRB1,
CTBP2, MSL2, POU4F1, STAG3, GAB1, MGAT4A, LRP4, TINAGL1, MLYCD, PTGES, NFE2L3, COLEC12, TBXAS1, COPZ2, ZDHHC18, ZC4H2, TREM1, DCLRE1C, SELL, CSNK1G2, BCL2A1, HYAL4, SLC25A37, BRINP2, KCNK3,
DCTN4, IQCE, UPK1B, NECAP1, TRIOBP, SLC22A4, NELL1, EHD3, EDEM1, PFKL, KIFC3, SNAP25, WBP11, KCNK12, PACRG, SLC12A7, LXN, FOXH1, KHDRBS3, PLBD1, P2RY13, TMEM156, ZNF507, CPNE3, QTMAN,
FPR1, GMIP, A4GALT, ITGAM, PSG3, GALNT14, BANK1, GLB1L, LAX1, TLR1, ARHGAP24, HLA-DOA, EFCAB6, PAMR1, AP2B1, RNF186, CCN3, CARD8, GATAD2A, ARFGEF1, PDZD8, TMEM100, PLPP3, KEL, GCLM,
ST20, IGFBP4, SIGLEC5, FPR3, GNG12, FGFR1, LYL1, DCLK1, MARCO, NCOA1, NLGN4Y, SHOX, TTLL4, SEMA6A, LAPTM5, MYLK, GH1, CPD, DMTN, SREBF1, SIGLEC8, MLF2, GPR65, TAT, TIMM22,
DOLK, CSHL1, FAM234B, DSE, CLEC4E, CCNE1, CGB3, ARF4, CYP3A5, NPDC1, LY6G5C, SEMA6C, TRIM8, APH1B, GALNT6, TULP3, KREMEN2, VNN2, NUP214, HCLS1, ZNF423, TRIM38, ZMAT3, YIF1A, SAP30L-AS1,
VAV1, SLC2A10, ORAI2, SEPTIN9, PEX5, DDX52, CD81, HMGA1, DNAAF11, CYP27A1, STRAP, C3AR1, BORCS6, SLC17A9, SERPINB9, TM7SF3, SF3B4, LY86, CTSE, AOC4P, DDB1, PSKH1, KCNA5, PLXNA1, SDS,
CARTPT, TCF3, SIPA1, EXOC2, NALF2, STOM, CCR6, ATIC, GIT1, BCL2L1, ADGRG3, CAPNS1, TNFSF12, CYP4F2, MORC4, CAMK2N1, OAT, KIR3DL3, FLNC, C1orf216, LRPAP1, ALOX5, RAB11FIP2, AP1S2, THTPA,
RNF216, GABARAPL1, MASP1, YTHDF2, GAL3ST4, BMP2K, FAR2, STEAP1, PIP4K2A, PLEKHO2, RELB, NADSYN1, FMO4, DAB2, DENND1C, FAM110D, SH3BP1, MS4A1, CHST15, EWSR1
